# CPC002 HCC515 24H-gyki 52466 hydrochloride-10.0

Organism: Homo sapiens
Source: Enrichr library LINCS L1000 Chem Pert
Set type: genes differentially expressed after treatment with a drug or compound
Resource: https://clue.io/

Up-regulated or higher (34):
- ZNHIT6 (zinc finger HIT-type containing 6)
- ZSCAN12 (zinc finger and SCAN domain containing 12)
- FXYD5 (FXYD domain containing ion transport regulator 5)
- CEP83 (centrosomal protein 83)
- DNAAF2 (dynein axonemal assembly factor 2)
- BCL7B (BAF chromatin remodeling complex subunit BCL7B)
- ZSCAN16 (zinc finger and SCAN domain containing 16)
- C1QBP (complement C1q binding protein)
- ZNHIT2 (zinc finger HIT-type containing 2)
- DOK4 (docking protein 4)
- CALD1 (caldesmon 1)
- CHKA (choline kinase alpha)
- AGPAT4 (1-acylglycerol-3-phosphate O-acyltransferase 4)
- DEXI (Dexi homolog)
- ZNF783 (zinc finger protein 783)
- IKBKB (inhibitor of nuclear factor kappa B kinase subunit beta)
- AURKA (aurora kinase A)
- BCL7A (BAF chromatin remodeling complex subunit BCL7A)
- CYP2A7 (cytochrome P450 family 2 subfamily A member 7)
- AKAP8 (A-kinase anchoring protein 8)
- GCAT (glycine C-acetyltransferase)
- GZMK (granzyme K)
- KIAA0753 (KIAA0753)
- ZNF79 (zinc finger protein 79)
- ZZEF1 (zinc finger ZZ-type and EF-hand domain containing 1)
- ARFRP1 (ARF related protein 1)
- ZNF862 (zinc finger protein 862)
- CCDC33 (coiled-coil domain containing 33)
- DLGAP1 (DLG associated protein 1)
- FUT9 (fucosyltransferase 9)
- DRD1 (dopamine receptor D1)
- AHNAK (AHNAK nucleoprotein)
- ATIC (5-aminoimidazole-4-carboxamide ribonucleotide formyltransferase/IMP cyclohydrolase)
- ZYX (zyxin)

Down-regulated or lower (58):
- ADARB1 (adenosine deaminase RNA specific B1)
- AOX1 (aldehyde oxidase 1)
- C2CD5 (C2 calcium dependent domain containing 5)
- CAPN10 (calpain 10)
- CDC14B (cell division cycle 14B)
- CLEC16A (C-type lectin domain containing 16A)
- CNOT3 (CCR4-NOT transcription complex subunit 3)
- CNOT8 (CCR4-NOT transcription complex subunit 8)
- COPS7B (COP9 signalosome subunit 7B)
- COPS8 (COP9 signalosome subunit 8)
- CRTAP (cartilage associated protein)
- CRYGB (crystallin gamma B)
- DPT (dermatopontin)
- ENPP1 (ectonucleotide pyrophosphatase/phosphodiesterase 1)
- EPS8 (EGFR pathway substrate 8, signaling adaptor)
- GABPB1 (GA binding protein transcription factor subunit beta 1)
- GAPDH (glyceraldehyde-3-phosphate dehydrogenase)
- GGCX (gamma-glutamyl carboxylase)
- HNRNPH2 (heterogeneous nuclear ribonucleoprotein H2)
- HUWE1 (HECT, UBA and WWE domain containing E3 ubiquitin protein ligase 1)
- IFI44L (interferon induced protein 44 like)
- IGFBP1 (insulin like growth factor binding protein 1)
- IGHM (immunoglobulin heavy constant mu)
- IL27RA (interleukin 27 receptor subunit alpha)
- INTS9 (integrator complex subunit 9)
- IPO7 (importin 7)
- ITGB3 (integrin subunit beta 3)
- ITSN1 (intersectin 1)
- JAG2 (jagged canonical Notch ligand 2)
- KAZN (kazrin, periplakin interacting protein)
- KCNK5 (potassium two pore domain channel subfamily K member 5)
- KCNQ2 (potassium voltage-gated channel subfamily Q member 2)
- KLHL26 (kelch like family member 26)
- KRT5 (keratin 5)
- L1CAM (L1 cell adhesion molecule)
- LOX (lysyl oxidase)
- MAPKBP1 (mitogen-activated protein kinase binding protein 1)
- MBNL1 (muscleblind like splicing regulator 1)
- NFKBIE (NFKB inhibitor epsilon)
- NPBWR2 (neuropeptides B and W receptor 2)
- NPY (neuropeptide Y)
- NRP2 (neuropilin 2)
- NRXN2 (neurexin 2)
- PAH (phenylalanine hydroxylase)
- PCNA (proliferating cell nuclear antigen)
- PIP4K2A (phosphatidylinositol-5-phosphate 4-kinase type 2 alpha)
- PMP22 (peripheral myelin protein 22)
- POLD4 (DNA polymerase delta 4, accessory subunit)
- PROM1 (prominin 1)
- PSMB1 (proteasome 20S subunit beta 1)
- PSORS1C2 (psoriasis susceptibility 1 candidate 2)
- RELB (RELB proto-oncogene, NF-kB subunit)
- RNASEH2A (ribonuclease H2 subunit A)
- TBC1D1 (TBC1 domain family member 1)
- TCF12 (transcription factor 12)
- TJAP1 (tight junction associated protein 1)
- TRAM2 (translocation associated membrane protein 2)
- YME1L1 (YME1 like 1 ATPase)
